# TGF-beta_human_prostate fibroblasts_GSE68164_ligand:240

Organism: Homo sapiens
Source: Enrichr library Ligand Perturbations from GEO
Set type: genes differentially expressed after treatment with a ligand
Resource: http://www.ncbi.nlm.nih.gov/geo/

Up-regulated or higher (248):
ABTB2, ADAMTS6, ADGRL4, ADH1A, ADH1B, AGT, AK4, ALOX5AP, AMOT, ANKRD37, ANOS1, APCDD1, APCDD1L, ARHGAP22, BGN, BHLHE40, BHLHE41, CACNA1H, CALB2, CAVIN4, CBR3, CCDC167, CCNDBP1, CDH13, CDH2,
CDKN2B, CDR2L, CHRDL2, CHST7, CHSY3, CILP, CNN1, COL4A1, COL4A2, COL5A1, COL6A3, COL7A1, COMP, CPXM1, CPXM2, CRIP2, CRLF1, CSDC2, CSPG4, CSRNP1, CTHRC1, CXCL12, CXXC5, CYP1B1, DLC1,
DRP2, DYSF, EBF1, EFHD1, EFNB2, EGR2, EIF3CL, ELN, ENC1, ETV4, EXTL1, FAIM2, FAM184B, FBLN2, FBXO32, FHL3, FIBCD1, FLRT2, FN1, FOXD1, FRMD4A, FZD8, GABRA2, GALNT16, GDF15,
GFPT2, GLIPR1, GNG7, GPR68, GRAMD2B, HBEGF, HCLS1, HEYL, HSPB8, IGF1, IGFBP2, IGFBP3, IL11, IL6, INHBE, ISL1, ISLR, ISLR2, ITGA11, ITGA2, ITGBL1, ITPKA, JADE1, JUNB, KANK4,
KCND2, KCNG1, KCTD11, KLHL3, KRT17, KRT19, KRT81, LAMA1, LFNG, LIF, LIN7B, LMAN1, LOX, LOXL1, LPCAT2, LRIG1, LRRC32, LTBP2, LZTS1, MAMDC2, MAP1B, MAP3K7CL, MBP, MEDAG, MEX3B,
MFAP2, MFAP4, MIAT, MICAL2, MIR503HG, MLPH, MMP23B, MRAS, MT1G, MT1X, MT2A, MYOZ1, NEFM, NEK7, NES, NFIL3, NINJ2, NKX3-1, NKX3-2, NNMT, NOTCH3, NOX4, NPPB, NPW, NT5DC2,
NTNG1, P4HA2, PAWR, PAX8-AS1, PCOLCE2, PDCD1LG2, PDLIM3, PDLIM5, PFKFB4, PHLDB1, PI16, PID1, PKNOX2, PLCE1, PLEKHF1, PLOD1, PLOD2, POSTN, PPIB, PTHLH, PTPRF, PTPRN, RAB9B, RAMP1, RASD2,
RASL12, RBPMS2, RCN3, REEP3, RFLNB, RFTN2, RGMB, RGS4, RHOJ, RPS4Y1, RPS4Y2, S1PR5, SCRG1, SCX, SEC14L2, SEMA7A, SERPINA3, SERPINE1, SERTAD1, SFRP1, SH3BGRL3, SH3PXD2A, SHROOM2, SLC20A1, SLC41A2,
SLC7A1, SLCO2A1, SMCO4, SOCS1, SORCS2, SOX8, SOX9, SPOCD1, SPRED2, SSPN, STK17B, STMN2, STMN3, STT3B, SULF1, SUSD2, SYNPO2L, TAGLN, TCEA1, TCF4, TCIM, TENM3, TENM4, TENT5A, THBS2,
TIPE3, TLCD1, TNC, TNFAIP6, TNFRSF10D, TNFSF4, TNS1, TPI1P2, TPST2, TRIB3, TSKU, TSPAN2, TUBB3, TXNDC5, UAP1, UBL3, UCK2, UCN2, VCAN, WWTR1, XG, XPOT, ZBTB38

Down-regulated or lower (352):
ABCC4, ABRACL, ACKR3, ACSS1, ACVRL1, ADAMTS1, ADAMTS19, ADAMTS5, ADAMTS8, ADAMTS9, ADCY9, ADGRG1, ADGRG6, ADM, ADORA2B, AIG1, AKR1B1, ALDH1A1, ALKAL1, ANGPT1, ANKRD29, ANO1, AOX1, ARHGAP28, ARL9,
ASPA, ASPM, ATOH8, ATXN7L2, B3GALT2, BAG2, BAMBI, BCL2L13, BHMT2, BMP2, BMP4, BRIX1, BST1, BST2, BTN3A3, C1orf198, C1orf21, C1QTNF5, CABCOCO1, CAND2, CARD9, CASP1, CCDC170, CCDC85A, CCND3,
CD1D, CD44, CD47, CDC45, CEBPD, CEMIP, CFD, CH25H, CIBAR1, CITED2, CLDN11, CLDN23, CLEC1A, CLGN, CLMP, CMTM8, CNKSR3, COBLL1, COCH, COLEC10, CREBRF, CRISPLD2, CRYZ, CSPP1, CTSC,
CTSO, CXCL1, CYB5A, CYGB, CYP26B1, CYP2S1, CYTL1, DENND2A, DENND3, DGLUCY, DHRS3, DHX58, DKFZP586I1420, DOCK8, DPP4, DPYD, DUSP19, DUSP6, EBF3, EID3, EMILIN2, ENOX1, EPB41L2, EPB41L5, EPDR1,
EPHX4, EPSTI1, ERAP2, ERVMER34-1, FABP4, FAM117B, FAM89A, FBN2, FGL2, FHL1, FLT3LG, FOXF1, FOXF2, FRAS1, FZD4, GABARAPL1, GARRE1, GAS1, GBP1, GBP2, GBP4, GDPD5, GHR, GJD3, GLDN,
GLI3, GPAT3, GPR137B, GPRC5A, GPX3, GRK5, GSDMD, GSTT1, GTF2F2, HBD, HERC3, HERC6, HSD17B2, HSDL2, ID1, ID3, IFI30, IFIT2, IGF2BP3, IGFBP5, IMPA2, INTS8, IRAK3, IRF1, IRX3,
ISOC1, ITCH-IT1, ITPR1, IVNS1ABP, JADE2, JARID2, JAZF1, JUP, KCNJ2, KCNN2, KIF20A, KIT, KRTAP1-3, KRTAP1-5, LAMA4, LAMB1, LAYN, LHFPL2, LHFPL6, LIMCH1, LINC00968, LMOD3, LOC100128288, LRCH2, LRMDA,
LRRFIP1, LUM, MAGT1, MAN1A1, MAP3K1, MAP3K5, MAP3K8, MCOLN2, MFHAS1, MFSD11, MGARP, MGMT, MICAL1, MKX, MMP1, MMP3, MTARC1, MX1, MYO1B, MYO6, NABP1, NIPA1, NIPAL3, NKD2, NLK,
NR1H4, NR2F1, NREP, NSG1, NTN4, NYNRIN, OLR1, OSBPL10, OSR1, OTULINL, P3H2, PAPSS2, PAQR3, PAQR5, PARM1, PARP12, PBX3, PCYOX1, PDE3B, PDE8B, PDGFD, PEAR1, PENK, PITX1, PLAAT4,
PLAC8, PLEKHA5, PLEKHH2, PLEKHO2, PLPP6, PNMA2, PPARG, PPP1R3C, PRDM8, PROSER2, PRRG1, PRRT1, PSG1, PSG4, PSG7, PSMA5, PSMB10, PTDSS1, PTGER1, PTGES, PTPRM, PTX3, RAB11FIP1, RAB38, RAB7B,
RAB8B, RAC2, RANGAP1, RARRES1, RARS2, RASL11A, RASL11B, RDH10, RGS2, RGS5, RHOBTB3, RIPOR2, RIPOR3, RNA18S5, RND3, ROR1, RSPO1, S1PR1, S1PR3, SAMD5, SARM1, SAV1, SBSPON, SCARB1, SCUBE3,
SELENBP1, SEMA4D, SEMA6A, SERINC2, SERPINB1, SFMBT2, SGSH, SH3BGRL2, SIPA1L2, SLC15A3, SLC16A14, SLC1A1, SLC25A36, SLC27A6, SLC2A12, SLC38A4, SLC40A1, SLC4A4, SLC5A8, SLC71A3P, SLC7A14, SMAD3, SMAD6, SMPDL3A, SNCA,
SNORD13, SNRK, SOCS2, SOD3, SPRY1, SSH2, STAMBPL1, STIM1, STK38, STOM, STOX2, SUSD1, SVEP1, SYPL2, TEK, TENT5C, TESK2, TGFBR3, TIGD2, TLE1, TM4SF1, TMEM140, TMEM171, TMEM176A, TMEM176B,
TMEM178A, TMEM97, TMT1A, TMTC1, TNFRSF14, TNFSF10, TNS3, TOP2A, TP53, TPD52L1, TRABD2A, TSPAN12, TXNIP, TXNRD1, UBA7, UST, VAMP5, VAMP8, VAT1L, VCAM1, VSIR, VTN, VWA5A, ZDHHC23, ZMYND15,
ZNF462, ZNFX1

Study: GSE68164
